Organism: Homo sapiens
Source: Enrichr library RummaGEO DrugPerturbations 2025
Set type: genes differentially expressed after treatment with a drug or compound
Resource: https://rummageo.com/

Up-regulated or higher (1259):
AAK1, ABCA2, ABCA3, ABCB9, ABCC12, ABCG4, ABHD12, ABHD12B, ABHD8, ABLIM2, ABR, ABTB1, ACCS, ACOT2, ACOT4, ACOT8, ACSL6, ACVR1C, ACY3, ADAM11, ADAMTSL2, ADAP1, ADCY2, ADCY5, ADGRB1,
ADGRB2, ADGRB3, ADGRF5, ADORA1, ADORA3, ADRA1B, ADRB1, AFAP1L2, AGAP2, AGAP3, AGFG2, AGPAT3, AJM1, AK5, AKAP5, AKTIP, ALAD, ALDH5A1, AMIGO1, AMPD3, AMZ1, ANKH, ANKRD2, ANKRD24, ANKRD29,
ANKRD34A, ANKRD35, ANKS1B, ANO3, ANXA11, AP2M1, AP3B2, APBA1, APBA2, APBB1IP, APOC2, APOD, APOL2, APOL3, AQP9, ARAP2, ARF3, ARFGEF3, ARFRP1, ARHGAP22, ARHGAP23, ARHGAP44, ARHGDIG, ARHGEF28, ARHGEF3,
ARHGEF37, ARHGEF4, ARL8B, ARNT2, ARPC5L, ARPP19, ARRB1, ARRDC2, ASIC2, ASPHD1, ASPNAT, ASTL, ASTN2, ATG2A, ATG7, ATG9A, ATL1, ATP13A2, ATP1A3, ATP1B1, ATP2B3, ATP2B4, ATP5IF1, ATP6V0A1, ATP6V0C,
ATP6V0E2, ATP6V1B2, ATP6V1C1, ATP6V1D, ATP6V1E1, ATP6V1G2, ATP6V1H, ATXN1, AVPI1, B3GALNT1, B3GNT4, BABAM1, BAG1, BAIAP2L2, BCAS1, BCL11B, BCL2L2, BCL6, BDH1, BEND6, BEX4, BEX5, BHLHA9, BHLHE40, BHMT2,
BIN1, BIN2, BLCAP, BMERB1, BMPER, BNIP3, BORCS8, BRINP1, BRINP2, BRSK1, BSCL2, BSPRY, BTBD6, BTBD8, BTC, BUB1B-PAK6, C11orf68, C11orf97, C12orf76, C1orf115, C1orf94, C1QA, C1QB, C1QC, C1QL2,
C1QTNF4, C2CD2L, C2CD4D, C2orf72, C3orf18, C3orf80, C6orf136, CA10, CAB39L, CABP1, CACNA1A, CACNA1F, CACNB1, CACNB2, CACNB4, CACNG3, CADM2, CADM3, CALM1, CALM3, CALN1, CALY, CAMK1, CAMK1D, CAMK1G,
CAMK2A, CAMK2B, CAMK2G, CAMK2N1, CAMKK1, CAMKK2, CAMTA2, CARD16, CARMIL2, CASKIN1, CASP1, CASP4, CBLN4, CBX6, CBX7, CCDC106, CCDC149, CCDC28A, CCDC3, CCDC68, CCDC85B, CCDC92, CCDC92B, CCDC9B, CCM2,
CCM2L, CCND3, CD163, CD274, CD53, CD86, CDH22, CDIP1, CDIPT, CDK5, CDK5R2, CDKL5, CDKN2D, CEND1, CEP170B, CFAP410, CGREF1, CHD6, CHGA, CHIC1, CHMP4B, CHN1, CHRD, CHRM1, CHRM3,
CHST1, CIDEA, CIDEB, CINP, CISD1, CISD3, CKMT1A, CKMT1B, CLEC14A, CLEC2L, CLIC5, CLIP3, CLIP4, CLPTM1, CLRN3, CLSTN1, CLTB, CMPK2, CMTM4, CMYA5, CNIH3, CNNM1, CNRIP1, CNTN1, CNTNAP1,
COBL, COPRS, COPS7A, COX14, COX4I2, COX7A1, CPAMD8, CPEB1, CPEB3, CPLX1, CPLX2, CPNE5, CPNE6, CRACDL, CREBL2, CRHR1, CRTAC1, CRTC1, CRY2, CRYBA2, CRYM, CSGALNACT1, CSMD1, CTSA, CTSD,
CTSZ, CTXN3, CX3CL1, CYGB, CYLD, CYP46A1, CYP4X1, CYP4Z1, CYS1, CYTL1, DACT3, DBNDD1, DBNDD2, DDN, DDX25, DEAF1, DENND3, DEXI, DGKB, DGKZ, DIPK1A, DIRAS1, DIRAS2, DLEU7, DLGAP1,
DLGAP2, DLGAP3, DMTN, DNAJA4, DNAJB2, DNAJC30, DNM1, DOC2A, DOCK2, DOCK4, DOCK9, DOHH, DPEP2, DPP7, DRC11, DRGX, DTNA, DTNB, DUS4L-BCAP29, DUSP2, DUSP28, DYNLT3, ECSIT, EEF1A2, EEF1AKMT4-ECE2,
EEIG1, EFHD2, EFR3A, EGR3, EGR4, EHD3, EIF4A2, EIF4E1B, ELANE, ELMO1, ELMOD1, EMX1, ENO2, ENPP5, ENSA, ENTHD1, ENTPD3, ENTPD6, EPB41L1, EPB41L4B, EPDR1, EPHA6, EPHB6, EPN1, ERICH3,
ETS2, ETV5, EVA1C, EVI2A, EVI2B, EVI5L, EVPL, EXTL1, F8, FA2H, FABP3, FAIM, FAIM2, FAM131A, FAM163B, FAM174A, FAM174B, FAM50B, FAM81A, FBLL1, FBXL15, FBXL16, FBXO2, FBXO33, FBXO41,
FBXO44, FBXW4, FBXW7, FCGR3B, FDX2, FES, FGF14, FGF22, FGFR1OP2, FGL1, FIS1, FKBP8, FLG, FLRT2, FMNL1, FN3K, FOLR2, FOXO4, FREM3, FRMPD2, FUT1, GABBR1, GABBR2, GABRA1, GABRA2,
GABRA4, GABRA5, GABRB1, GABRB2, GABRD, GALNT8, GALNT9, GALNTL6, GAREM1, GAS2L1, GAS7, GATB, GDI1, GFOD1, GFRA2, GFRA4, GHDC, GHITM, GIMAP4, GIMAP6, GIMAP7, GIMAP8, GJA4, GJB1, GJB3,
GJC2, GKN1, GLP2R, GLRB, GLS2, GLT1D1, GMFG, GNA15, GNAO1, GNAQ, GNG13, GNG3, GNG7, GNPDA1, GNPTG, GOLGA7B, GOLT1A, GPD1L, GPIHBP1, GPM6A, GPR150, GPR158, GPR162, GPR176, GPR22,
GPR26, GPRIN1, GPX3, GRIA2, GRIA3, GRID1, GRIK5, GRIN3A, GRINA, GRK2, GSG1L, GSTO1, GUCY1A2, GUCY1B1, GUK1, HABP2, HABP4, HAGH, HAMP, HAPLN4, HCN1, HCN2, HENMT1, HERC3, HHIPL1,
HLA-DRA, HLF, HMOX2, HOPX, HPCA, HPCAL1, HPCAL4, HPGDS, HPRT1, HR, HRH2, HRH3, HS6ST3, HSD11B1, HSPB8, HTATIP2, HTR1A, HTR1F, HTR2A, HTR4, HTR5A, HYCC2, ICA1L, ICAM5, IDH3A,
IDNK, IDS, IGFBP1, IGFBP6, IGIP, IGSF21, IGSF8, IL17D, IL20RA, IL34, IL36R, INF2, INPP1, INPP5K, INSYN1, IPCEF1, IPO13, IQSEC1, IQSEC2, IQSEC3, ISCU, ITGAM, ITPK1, ITPKA, ITPR1,
ITSN2, JADE2, JAG2, JAKMIP1, JPH4, KBTBD11, KBTBD12, KCNAB1, KCNAB2, KCNC4, KCNF1, KCNH3, KCNH5, KCNIP2, KCNIP3, KCNIP4, KCNJ3, KCNJ4, KCNJ6, KCNK1, KCNK4, KCNK9, KCNMA1, KCNN1, KCNN2,
KCNQ5, KCNS1, KCNV1, KCTD13, KCTD16, KCTD2, KCTD4, KHDC1, KIAA0319, KIAA0513, KIAA1549L, KIAA1614, KIF1A, KIF20B, KIF5A, KIFC2, KIFC3, KLC3, KLF9, KLHDC3, KLHL2, KLK5, KLK6, KNDC1, KRT222,
KRT5, KRT81, LAGE3, LANCL2, LARP6, LASP1NB, LCP2, LDB2, LDOC1, LGALS1, LGALS8, LGI3, LHFPL3, LIMCH1, LIN7B, LINGO1, LLGL1, LMBRD2, LMO3, LMO4, LMTK1, LMTK3, LNX1, LOC112694756, LONRF2,
LORICRIN, LPA, LRATD1, LRFN2, LRFN5, LRP1B, LRPAP1, LRRC7, LRRK1, LRRK2, LRRTM1, LRTM2, LSAMP, LY6D, LY6E, LY6H, LY6K, LYLDT1, LYNX1, LYNX1-SLURP2, LYPD5, LYRM9, LYSMD2, LYZL4, LZTS3,
M1AP, MAFK, MAG, MAGED4, MAGI2, MAOB, MAP1LC3A, MAP3K10, MAP3K5, MAP4K2, MAP6D1, MAP7D2, MAPK3, MAPK8IP1, MAPK8IP2, MAPK8IP3, MAPK9, MAPRE2, MAPRE3, MAST3, MAST4, MATK, MBNL1, MBNL2, MCHR2,
MCOLN1, MCTP1, MDH1, MESP1, METAP1, MFSD6, MGLL, MGST3, MIB2, MICAL2, MICOS10-NBL1, MICU3, MIGA1, MIGA2, MINK1, MKX, MLF2, MMP24OS, MNDA, MOB2, MOBP, MOCS2, MON1A, MORN3, MOSMO,
MPC2, MPO, MPP2, MPPED1, MRAP2, MRAS, MRGPRE, MROH1, MRTFB, MSANTD1, MSRA, MT1G, MT1H, MTURN, MX1, MYH7B, MYPOP, MYRIP, N4BP2L1, NAGPA, NAP1L2, NAP1L3, NAP1L5, NAPB, NAPSA,
NCAM2, NCDN, NCEH1, NCF4, NCKIPSD, NCS1, NDEL1, NDFIP1, NDFIP2, NDRG1, NDRG4, NDUFA5, NDUFB2, NDUFB5, NDUFV1, NECAB1, NECAP1, NEGR1, NEURL1, NEUROD2, NEUROD6, NFIX, NFS1, NGB, NGEF,
NGRN, NIM1K, NIPAL2, NIPAL3, NIPSNAP3B, NKAIN2, NKAPL, NKIRAS1, NLRP3, NOTCH4, NPAS1, NPAS2, NPDC1, NPM2, NPTN, NPTXR, NR1H2, NR3C1, NR3C2, NRG2, NRGN, NRN1, NRSN2, NRXN1, NRXN2,
NRXN3, NSMF, NT5C1A, NTM, NUDCD3, NUDT4, NUPR2, NXPH3, OAT, OAZ1, OCIAD2, OGDHL, OGFRL1, OLFM1, OMG, OPALIN, OPCML, OSBPL1A, OSTF1, OTOF, OTUB1, OTUD7A, OVOL2, P2RX6, P2RY12,
P2RY13, P4HTM, PABPC1L2A, PABPC1L2B, PACSIN1, PAH, PANX2, PARD6A, PARP3, PARVB, PARVG, PCDH1, PCDH20, PCDHB16, PCP4L1, PCSK1N, PCYT2, PDE1B, PDE2A, PDE4A, PDE4DIP, PDE8B, PDGFRA, PDK2, PDXK,
PDXP, PDZD2, PDZD4, PEBP1, PELI3, PEX11B, PEX26, PEX5L, PGBD5, PHACTR1, PHF11, PHF24, PHYHIP, PHYHIPL, PI4KA, PIANP, PICK1, PIK3CG, PIK3IP1, PINK1, PIP4K2B, PIP5K1C, PITHD1, PITPNM2, PKLR,
PKP4, PLA2G4C, PLAAT3, PLAAT4, PLCB1, PLCXD3, PLEKHA2, PLEKHM2, PLPP1, PLPP6, PLPPR4, PLXDC1, PNCK, PNKD, PNLDC1, PNMA3, PNMA5, PNMA6A, PNMA8B, PNPLA6, PNPLA7, PNPO, POU6F1, PPARGC1A, PPFIA3,
PPM1K, PPME1, PPP1R11, PPP1R12C, PPP1R13B, PPP1R16B, PPP1R37, PPP1R3E, PPP1R3F, PPP1R7, PPP1R9B, PPP2R2B, PPP2R2C, PPP2R5B, PPP3CA, PPP3R1, PRDM11, PREPL, PRKACB, PRKAG2, PRKAR1B, PRKCA, PRKCB, PRKCG, PRKCH,
PRKCZ, PRLHR, PRNP, PROC, PRRG3, PRRT1, PRRT2, PRSS3, PRXL2A, PSD4, PSMG3, PSORS1C1, PTER, PTGES2, PTHLH, PTK2B, PTPN20, PTPN5, PTPRA, PTPRE, PWWP4, PXMP4, QTMAN, RAB11FIP4, RAB22A,
RAB26, RAB3A, RAB40B, RAB40C, RAB4B, RAB6C, RAI2, RALYL, RAMP3, RANGAP1, RAP1GAP, RAPGEF4, RAPGEF5, RAPGEFL1, RARB, RASAL1, RASGEF1A, RASL10A, RBFOX3, RBP4, REEP2, REEP5, RETREG2, RFPL2, RFTN1,
RGS11, RGS4, RGS7, RHBDD2, RHBDL1, RHOD, RIMS1, RIPK2, RIPPLY2, RNASE1, RNASE6, RND1, RNF11, RNF112, RNF144B, RNF157, RNF187, RNF208, RNF220, RNF6, ROBO4, ROGDI, RORA, ROS1, RPH3A,
RPS6KA4, RPS6KA5, RTL8C, RTN3, RTP4, RUNDC3A, RUSC2, RXFP1, SBDS, SCAMP5, SCG5, SCGB3A1, SCN1A, SCN1B, SCN2A, SCN3B, SCN4B, SDCBP2, SDR16C5, SEC14L5, SELENOW, SEMA4A, SEMA7A, SEPTIN4, SEPTIN5,
SEPTIN8, SERGEF, SERINC1, SERINC3, SERP2, SERPINA1, SERPINB2, SERPINI1, SEZ6L, SFTPA2, SFTPC, SGIP1, SGSM1, SGSM2, SGTB, SH3GL2, SH3GL3, SH3GLB2, SHANK2, SHANK3, SHFL, SHISA4, SHISAL1, SHROOM1, SIGLEC8,
SIPA1L1, SIRPA, SKAP2, SLC12A5, SLC17A7, SLC1A1, SLC20A2, SLC22A10, SLC22A17, SLC23A1, SLC24A3, SLC24A4, SLC25A22, SLC25A23, SLC25A4, SLC25A42, SLC25A45, SLC2A13, SLC30A3, SLC35F3, SLC39A4, SLC45A1, SLC46A2, SLC46A3, SLC4A3,
SLC60A1, SLC66A2, SLC6A1, SLC6A12, SLC6A7, SLC7A14, SLC9A7, SLCO1A2, SLCO2B1, SLITRK4, SMAP2, SMARCA2, SMIM10L2B, SMIM29, SMIM43, SMIM44, SMIM45, SNAP25, SNAP91, SNAPC5, SNCA, SNCB, SNPH, SNRPN, SNTG1,
SNX10, SNX21, SNX3, SOBP, SOD1, SOD2, SOHLH1, SORBS1, SORL1, SOX17, SPARCL1, SPATA2, SPATA31C1, SPHKAP, SPI1, SPMIP6, SPOCK1, SPOCK2, SPOCK3, SPRYD3, SPRYD7, SPTAN1, SPTBN1, SPTBN4, SPTSSB,
SRARP, SRCIN1, SSTR1, SSTR3, SSTR4, ST3GAL5, ST6GALNAC6, ST8SIA3, STAB1, STAC2, STEAP2, STK32C, STMN3, STOML1, STPG1, STUB1, STX1A, STX1B, STXBP1, STXBP5, STXBP6, SULT4A1, SUSD4, SV2A, SYBU,
SYCE1, SYN1, SYN2, SYNDIG1, SYNE1, SYNGR1, SYNGR3, SYNJ1, SYNJ2, SYNM, SYNPO, SYP, SYT1, SYT12, SYT16, SYT17, SYT5, SYT7, TACC1, TAFA1, TAFA2, TAFA5, TAMALIN, TANGO2, TAPBP,
TAPT1, TBC1D17, TBC1D24, TCEAL2, TCEAL5, TCEAL6, TCHH, TCTA, TDRD9, TECPR2, TEF, TEX2, TGFBR3L, THEM5, THEM6, THRA, THRB, THY1, TICAM1, TIPE3, TK2, TLE5, TLR7, TM2D3, TMED7-TICAM2,
TMEM130, TMEM132B, TMEM14A, TMEM150C, TMEM151A, TMEM178A, TMEM179, TMEM215, TMEM233, TMEM240, TMEM25, TMEM268, TMEM271, TMEM275, TMEM38A, TMEM59L, TMIE, TMIGD3, TMPRSS4, TMT1B, TNFAIP2, TNFRSF14, TNFRSF4, TNFSF12, TNIP1,
TNK2, TNR, TOLLIP, TOM1, TOM1L2, TPD52, TPI1, TPMT, TPPP, TPRG1L, TREM2, TRHDE, TRIM9, TRIML2, TRPM2, TRPV6, TSLIG3C, TSPAN7, TSPOAP1, TSPYL1, TSPYL2, TSPYL5, TSR2, TTC7B, TTLL7,
TUBA4A, TUBA8, TUBG2, TUSC1, TUSC2, TVP23A, TXNRD2, UBALD1, UBE2Z, UBL4A, UBXN6, UGP2, UNC5A, UPP2, URGCP, VAMP1, VAMP2, VAMP4, VAV1, VILL, VPS11, VPS9D1, VSIG4, VSNL1, VSTM2A,
VSTM2B, VSTM5, VWA5B2, VXN, WASF1, WBP2, WDR13, WDR45, WDR7, WIPF3, WNT16, WNT2, WSB2, YJEFN3, YPEL3, YPEL4, YWHAH, ZBTB18, ZBTB4, ZBTB47, ZBTB7A, ZCCHC24, ZDHHC14, ZER1, ZFAND2A,
ZFP57, ZFYVE28, ZHX3, ZNF365, ZNF483, ZNF575, ZNF653, ZNF804B, ZNF831

Down-regulated or lower (1587):
G3BP1, ZNF334, NUP43, TICRR, FNBP1L, ENTPD7, SOX3, TCF12, SNW1, PDE10A, COL6A1, ELMOD2, ZSCAN9, TEAD2, MCM8, OSTC, ORC6, UBE2J1, CYP2R1, LIN28B, COL22A1, KDM5B, POLE, HMGCS1, ADA,
OFD1, ZNF516, BTF3L4, CDKN1C, AKR1A1, S100PBP, MYEF2, GNB4, HAUS8, H4C15, GINS4, CCT8, RCC1, BLMH, FDFT1, TXLNG, TROAP, RFX7, CDCA8, NOL11, CTNNAL1, HNRNPUL1, OIP5, MCMBP, SAAL1,
DYNLT1, FSBP, MTA2, RBM4, IGDCC3, ALG8, CACNG4, CAPRIN1, ARL6IP6, PIF1, UBE2C, ATAD2, SCUBE1, PTBP3, PHF5A, FBXL12, SMC4, OXSR1, COIL, NUDT19, CSTF3, SLITRK6, EPB41L5, CHAF1A, NR2C1,
HNRNPH1, ERH, NCAPH, DCX, CEP135, HAUS6, IFT20, RPN1, MVB12A, CEP85, ZNF724, PDIA4, PM20D2, BZW2, SPRTN, SLC25A29, ROBO3, PCDHB5, HOXD9, ZMYM2, EIF4A1, PHOX2A, SMARCB1, GREB1L, MYCL,
OSGEPL1, PRKX, ZKSCAN2, ESCO1, UBA1, PBRM1, SGPL1, IREB2, CDK2, MCM5, ZNF3, RPL36A-HNRNPH2, MCM7, RACK1, NR2F2, IGF2BP2, SOX4, DCHS1, HMGA2, NCKAP5L, NCAPG2, TARBP2, FCF1, NACA, CEP192,
SNAPC1, FBN3, GPC3, DNMT3A, PHC2, PRR11, RPS5, ZNF730, GJD3, CENPV, ZNF561, NUP98, NONO, PRSS23, MEST, NIPBL, UHRF1, ZCCHC3, SEC11A, LRIG3, TRH, NNAT, SFXN2, RTRAF, SOX1,
ELFN1, GPC2, ZFP62, IRX2, ATF7IP, DENND6A, ZNF627, CFAP91, SCML2, TRIM61, VIM, NBPF10, SRPK1, ZNF93, CHRNA5, CHEK2, RALY, MSANTD2, PRDX4, SMARCAD1, MRPL3, DNAAF2, TCTN3, EPHA7, ZFHX3,
SREK1, POC5, XRCC1, SUV39H2, KNTC1, POLE2, UBA2, IFT56, RPL6, FGD1, E2F7, TASOR, ILF2, RDX, ADNP2, HMGA1, MGME1, RFC4, STX2, CEP131, CENPU, CHFR, GDI2, SLAIN2, ZNF300,
SNRPB, UBE2I, EXOSC10, PFN1, NIN, ZNF326, OSBPL9, PYDC1, CENPA, TUG1, CKS1B, ZSWIM4, TSPAN4, SEC23IP, NUP205, PAICS, APEX1, EIF3L, ZNF268, H2AZ1, PSMD10, EFNA2, DHX15, ZNF117, WDR76,
MPHOSPH9, STMP1, MAGOHB, CEP55, CCT5, ZNF480, PCBP2, ARHGAP11A, SERINC2, GSTCD, BACH2, HDAC1, THG1L, ZNF462, CHD1, TUBA1A, SFRP1, ELAVL1, DKKL1, CNOT1, RBM12, KDELR1, CDK8, SYNCRIP, ADAMTS20,
POU3F2, SOX12, ZNF560, GATAD1, LMNB2, CSNK2A2, SMC6, ZMYND8, NYNRIN, ERP44, STXBP4, LGR5, CDCA5, ACTG1, CDT1, DCAF15, MLLT10, PLEKHG2, TMEM98, BOC, RHNO1, H2AX, IGFBPL1, NELFA, INAVA,
IFT140, TMEM158, PARD6G, SLC16A1, IGF2R, CSRP2, FNBP4, RAD54B, IGFBP2, CCNF, MED28, POLK, DEK, LCOR, SGO2, RPS2, VCAN, COPZ1, FOXB1, SMARCA5, TET2, HNRNPD, TUBB3, GTSE1, PDS5A,
NUP160, CNOT6, CCNB2, TPM4, F2R, EIF3D, DHX32, CCNJ, ALDH1B1, BARD1, CEP78, ZC3H18, USP3, LOXL3, MIB1, HNRNPL, CTNND1, PRPF40A, MCM10, SMC3, TCF7L1, CCDC152, NAA40, VANGL2, CPSF3,
MAML1, GNL2, CIAO2A, ZNF618, SNRNP48, UGGT1, ZNF606, GNPAT, SLC37A4, MTFR1, CXADR, WDCP, MSH5, PPIB, COQ5, MARCHF5, PHF12, C16orf82, CENPO, IL13RA2, KIF7, P3H1, IP6K2, EEF1A1, ELF2,
KNL1, BCL2L11, RBM6, FIGN, ENOX2, CPNE1, CDCA4, CEP128, STK33, POU3F3, CASP6, HNRNPA0, TRIM13, PM20D1, ATM, MYO1B, PDIA6, SPICE1, PEG10, POGLUT2, INTS8, CD24, RYK, MINPP1, TMEM106C,
DESI2, SCYL2, POLD1, KIF2C, PTK2, CMTM3, FAM234A, GLT8D1, TTC23, LOXL1, USP32, CCDC138, CKAP2, SPSB4, RAB38, EBF1, CABS1, RPSA2, AHCTF1, RRM1, DEPDC1B, DNA2, RRAS2, PTTG1, GOLGA6L9,
PRSS33, UNCX, PAXBP1, PHC1, PPP6R3, QSER1, ZKSCAN3, WDR90, RNF2, THAP12, SLC30A6, PRKCSH, ESPL1, BAZ2B, EEF1B2, CCDC71, RPL7, CENPF, SMARCC1, MIS18A, METTL17, BMF, UBTD2, DLG5, CENPH,
PSMA2, SNRPF, MELK, NRM, TOX3, TMEM43, CENPW, NINL, DPPA4, ZNF616, PACC1, PPP2R1B, PIMREG, MSANTD3-TMEFF1, MIS18BP1, PAXIP1, PDCL, VRK1, USP28, RPLP0, ISYNA1, EPS8L1, TNPO1, KHSRP, TASOR2,
NKIRAS2, EFNB2, NEIL3, SDK1, PAFAH1B3, PPP2R3A, EME1, SNRPC, MDC1, TP53, COTL1, MCM4, MMAB, BZW1, ZNF850, BTAF1, SCAF8, CHAMP1, ZNF43, SLC25A15, SLC30A7, KIAA1958, ZBTB10, MOB1B, ZNF431,
SOCS4, ZBTB12, TRMT10A, ELOA, GALNT15, ANKS6, SLC39A6, NSD2, CXXC4, BCL2L12, ADAM17, PDPN, ABCD4, ZBED5, ZNF77, JPT2, POU4F1, FAM227A, UXT, DDX39B, SEC31A, HNRNPH3, HMGB2, HNRNPF, EIF4A3,
RACGAP1, MPZL1, KANSL1, E2F2, PTMA, CEMIP2, GPC4, EFNB1, CKAP5, FUBP1, TMA16, RFWD3, VASH2, TMX1, ZNF737, EIF3H, AGO1, ADAM10, SET, PLXNA3, TBC1D31, ZNF83, NR2F1, INTS4, TMPO,
PATZ1, BLACAT1, MTNAP1, MMP11, MED12, JRKL, PRRC2C, ARL5B, JADE3, STK36, HEATR3, TNFRSF10B, FLVCR1, EXOC5, ZNF253, PARD3, TRIM28, TEAD1, ZSWIM6, TELO2, DDX56, CCNA2, WDR43, RPL13A, IFT52,
NUP62, TRA2B, NEK9, GLRX3, BCHE, PHB2, PPP4R1, CENPN, AUTS2, MFAP3, DCAF13, PMFBP1, MAP3K1, ZNF260, RPS19, GMPS, FOXM1, DRD2, LEF1, CDCA3, DLL1, XRCC5, POFUT1, PDIA5, TRIP13,
NUP35, AEN, VPS54, LBR, SNRPB2, SLC29A2, CENPE, LAMA1, KLHL23, GLB1L2, TRDMT1, TDP1, PSMA4, DSC3, B3GNT5, TRAIP, RUVBL1, SPC24, CCNK, EXOSC8, RBM25, RCOR2, CPXM1, MAP4K5, ZWINT,
TFDP1, TGFBR1, DMRTA2, USP9X, GMEB1, ABL1, UBE2G1, DKC1, MARCKS, ZNF532, CPSF2, DLL3, FBXO22, TARS1, TAF2, SCAF11, RPL10A, GSPT1, ZNF254, RPL5, FANCG, ARGLU1, NUP107, CDCA2, PARPBP,
UBE2T, MCM3, ERCC6L, PRC1, NTF4, BAZ2A, SHKBP1, GLI3, TSPAN6, ZNF146, TMSB15C, TMEM209, NCBP1, CCNT2, KIF20A, PABPC4, RCOR1, ZBTB9, KIF23, DCBLD2, MDK, ETAA1, SYAP1, MEGF6, H2AZ2,
METAP2, PCSK9, NUSAP1, ATP11C, KATNA1, ZNF660, ACIN1, MDFI, NKTR, LCORL, HDAC2, NT5C3A, TRIM59, NUAK2, ZNF322, EPHA3, PCLAF, CCNJL, RPL27A, IFT81, MUTYH, TSPAN18, CREB3L2, NUP62CL, SPDL1,
LRCH3, DNMT1, CREB1, COLGALT1, ICE2, NBPF15, LPAR2, FANCF, XPO1, ZNF473, OTX2, FOXP4, SVBP, MEIS1, IPO4, EIF2S3, DAAM1, SLC7A3, PTX3, MAD2L2, EEF1AKMT4, CBX5, BUB1, CBL, KIF20B,
FANCD2, WDR73, ZNF738, UBR5, ERCC8, PSME4, DPH5, RAI14, ESD, EIF4EBP2, THOC2, RNASEH2A, SRSF4, RARS2, IGF2BP3, POLD3, CCDC90B, RARS1, CCDC117, WDR62, NEUROD4, MOB1A, CCDC150, H2BC9, NSMCE4A,
PXDN, MRPL11, TBC1D3I, ZNF195, LSM14A, DPYSL5, HNRNPA3, ZSCAN12, ZBTB34, KDM3B, FZD9, GPX7, DOT1L, SACK1D, CDC20, GATAD2A, PABPC5, CASP3, AURKB, CAPZA1, PGGHG, PIK3R3, NCSTN, PHACTR4, NBPF8,
RALGPS2, RAD21, POLA1, FAT1, RSF1, CPSF1, SALL4, ADM2, ARID3B, STON1, KDM1A, KIF15, NUP155, BUB1B, BRWD3, STK39, WRN, NUF2, PPP1R18, PYCR1, TGIF2, RPSA, ZNF664, NKX3-2, LAMC1,
TMSB15B, HELLS, GALP, SERBP1, P3H4, TTC31, TPR, JPT1, BTBD17, ZNF292, GAS1, CCDC40, PRRC1, SKA3, TUBB, SMC5, ASF1B, RAB33B, NIPSNAP1, TMEM218, CASP2, YBX1, UBE2R2, GUCY2F, PRPF39,
SEPTIN11, H1-10, GLDC, PTBP1, TMEM67, FNDC3B, PHF6, FANCA, CAVIN4, QTRT2, RBL1, BARHL2, SOX11, LMNB1, SNRPG, TIA1, TTC28, RBMX, TTK, REM2, TP53I3, FAAP100, CMTM6, PHIP, ODF2,
CBFB, NUP153, SPAG5, NFE2L3, CEP57, CCT3, CNOT10, RPN2, ZNF286A, NAA16, DDX19B, HMGCR, UPF3B, MEX3B, THOC6, FMC1-LUC7L2, C14orf119, NUP54, DPH7, MEX3D, ZNF644, MAP7D3, DFFA, CEP95, TACC3,
AGBL5, CCNB1IP1, TMEM131L, NMU, BTG3, EEF1D, PCDH18, BEND3, MAGEL2, NAA15, BORA, STK26, PLAGL2, PIBF1, NAV1, EIF3I, RPS6, TRIM24, VAT1, UBA6, DYRK3, MBD4, PPP4C, E2F5, USP39,
SMCHD1, XXYLT1, SLC18A3, EIF3F, EWSR1, USP42, SETDB1, PTOV1, SMOX, DDX52, CD276, EFS, ERI1, IWS1, ISG20L2, MKI67, G2E3, CRABP1, KIF14, PKN2, SRSF1, NKAIN1, SHCBP1, USP13, ZNF610,
SLC4A7, HJURP, RCN1, WDHD1, ZSCAN16, ADNP, TEAD3, WDR70, LAPTM4B, DOCK6, EBPL, U2SURP, NFYA, SLC4A2, VAT1L, AS3MT, MORC4, ZNF232, SEMA6C, NUP37, ARL13B, DTYMK, RPL22, CHTF18, USP49,
CENPM, IDH1, PTK7, GDF11, STOML2, DEPDC1, EPHB2, SRSF6, CTBP2, PAWR, STT3B, CNTRL, KDELR2, TCF19, INTS14, RADIL, TOP2A, SQLE, BTN3A3, DHX57, IPO7, AQR, ZNF649, DAND5, SRFBP1,
SMC1A, NCAPD3, CHEK1, H3-3B, COPB1, ZCCHC9, SIKE1, GPBP1L1, ZNF551, SNRPD2, CLINT1, STK38, CECR2, HAUS1, BRD3, MPG, MANEA, ZBTB5, FAM111B, ZNF492, E2F6, MTTP, BAZ1B, PCBP4, PTPN13,
RNF122, DONSON, KIF18B, VAV2, DBF4, LDAH, KIF18A, NCAPD2, MASTL, MAML3, ZMYM1, INSM1, RBBP7, CNOT9, ACBD6, MAPK1IP1L, RBM27, NT5DC2, KNOP1, AK2, ZNF22, VPS72, PNISR, DDX11, DNAJC9,
TK1, RMP64, POGLUT1, ADGRL2, BCCIP, CDON, SKA2, PAX6, KPNB1, GINS2, BOD1, RPS23, LSM2, MMRN1, SKIDA1, NCBP3, VANGL1, CKAP2L, CHD7, PKMYT1, TNFRSF19, LRIG1, TOP1, DVL2, PAX3,
ZNF726, MYO19, HEBP2, ZC3H11A, LYPLA1, CTDSPL2, LRRN1, LRRC8E, MCUB, RRM2, NREP, RNPEP, IDE, RPS3A, PCNA, FGFBP3, PCNX4, VIRMA, IRX1, N4BP2, XRN2, SETD5, ASPM, CCDC77, NAE1,
C1QTNF6, RAD51, XRCC6, CCDC14, PHGDH, HMMR, DDIAS, KIFC1, LSM4, ZNF217, EHMT1, AP3M1, SF3A3, PPM1G, RPS3, CDC6, ZNF581, IQGAP2, NHLH1, PRMT1, IGF2BP1, RPS10, WEE1, SPA17, SCAF4,
CCNB1, POU3F4, IVNS1ABP, AAAS, GLO1, HEATR6, SEMA3A, ZNF678, PLK4, CDH2, GNAI3, PDE7A, RPS17, ZNF629, RCC2, ST8SIA4, ENAH, NEK3, CRABP2, PLAG1, WRAP53, IRX6, FANCI, LEMD1, DCAF12,
EPB41, GTF2IRD1, B3GALNT2, BRIP1, KIF24, POLR2D, FAT4, PRMT6, CKS2, SMARCA4, TPX2, FOXO3B, NEMP1, CYP27C1, S1PR2, ESCO2, RTTN, ATRAID, FNDC3A, LHX5, HMGB3, CEBPG, CENPI, ARMCX6, USP6NL,
SLC16A2, PROSER1, GABPA, SRRM1, ARID3A, ANTXR2, RBM15B, BRCA2, IKBIP, ZC4H2, KIF11, TAF4, ZNF207, ACTL6A, CDC25A, ZNF85, UGDH, RAB8B, USP1, FBL, EDA2R, MRPS31, INTS9, SRSF3, KLHL9,
MSH6, RPL23, NUP210, ZNF124, RALGAPA2, TMEM97, RFC3, SMAD4, CCDC112, RAI1, HMBS, GALNT1, GART, ARID2, MSH2, CDKN3, DDX20, ZSCAN2, GTF2F2, PTPRH, SARNP, SSR2, TONSL, ADAMTS7, IMPDH2,
RAD52, NES, CDC25C, AASS, REST, SUPT3H, MYBL2, JARID2, SRSF2, ULBP3, MIER3, ADSL, ACOD1, ZNF354C, LEPROTL1, TMTC4, IGSF9, TCERG1, HMGN2, HNRNPC, IRX3, ACVR2B, ZNF518A, PMM2, RPS7,
P2RX3, NFRKB, HSP90B1, RBBP8, SUCO, BFAR, CAPN6, C21orf58, MED17, TDG, CYFIP1, HNRNPA1, KLHDC8A, NAP1L1, GINS3, HROB, DYNC2H1, FXR1, ZCCHC8, SMAD5, NXN, TFDP2, GMNN, SP3, LSM8,
CIP2A, PAPOLA, NEDD1, JAGN1, HOOK2, ANP32B, ENY2, BAZ1A, ANKEF1, PSMD6, SFPQ, WAPL, CCT2, COL4A5, GLI2, UBE2S, SENP1, BCOR, DYNC2I2, SERTAD2, KAT6A, ARHGAP19, LIMD2, CCDC160, FZD2,
ZNF197, GRIN3B, TFG, LMBR1L, CA14, DYRK2, KIRREL1, TEX9, SF3B1, ST8SIA2, FAM110A, ZNF251, COMMD2, PBX1, NCAPG, BUB3, CSE1L, SLC25A13, HIP1, TTC17, MCM6, PTPN1, ZWILCH, TEX10, ANKHD1-EIF4EBP3,
ABRAXAS1, KIF4A, HNRNPK, TRRAP, PYGL, KPNA2, RD3, DBX1, PNN, PRIM1, JUP, RUMY2, WSB1, B3GALT9, ZBTB26, IST1, SLC26A6, PPP1R14B, WDR5B, CANX, POFUT2, DNAJC1, ZMYM4, CCDC88C, EXO1,
RMI1, PHF21B, EIF3M, XPO5, MMP15, ARHGAP28, HNRNPR, CEP44, RUMY3, RAD51AP1, DLGAP5, TUT4, NHEJ1, HASPIN, CDK4, SRBD1, PANK3, SDC1, NRAS, RPIA, CLNS1A, BKGD, SRSF9, LRP6, TLX3,
MXD3, DTL, HDAC6, ILF3, RFC2, TYMS, KIF26A, HNRNPAB, RANBP17, SLC25A21, CDCA7, ZKSCAN8, TMSB4X, SNRNP200, DACH1, ARHGEF16, SEPHS1, ANP32A, ZNF695, SLC22A31, DNAAF3, NASP, MEAK7, IRX5, GEMIN5,
BTN2A2, CBX2, GTF3C3, ADH5, DHFR, SPC25, PCGF2, ATAD2B, HMGXB4, MAPRE1, INTS2, CTPS2, EIF4EBP1, NUDT5, PLEKHG4B, TRIT1, ZC3H4, ZNF219, DSG2, CDK1, RTKN2, CCNG1, NFATC3, FKBP7, ZNF813,
PPP4R3A, RPS6KA1, PCDHB11, GTF2E1, AP3B1, BRCA1, MAD2L1, CDCA7L, ERI2, HMGN1, TMEM164, MACROH2A1, XPR1, MSI1, CHD4, SPMIP4, TMEM38B, EEF1G, TUBA1C, ADA2, AHCY, NEUROG1, PLEKHA8, CRYGC, SEC24A,
SUZ12, MAN2B1, AURKA, STIL, FBXW8, HOMEZ, PBK, SLC6A16, PKN3, CBX3, UGGT2, ZIK1, TP53INP1, ZC3H12C, EZH2, CENPK, DERA, MKS1, KMT5C, RANBP1, DNAJC5, FBXO5, CORO1C, LTA4H, PUDP,
TFAM, CKAP4, YTHDF2, RPL15, CEP152, ENTR1, UMPS, SSRP1, DARS2, EXOSC9, LIN9, NAT8, RPL4, NVL, ZNF274, PDIA3, ARHGAP17, FSCN1, CCDC18, RPS15A, GYG2, MIS12, COASY, DHX9, SMARCD1,
BRD7, CBX8, ZFHX4, TIMELESS, GINS1, CDK5RAP2, KHDRBS1, TXNDC5, BRD1, SGO1, MED20, SIMC1, NPM1, AFDN, CENPL, MED14, ALMS1, KARS1, EFNA4, C4orf46, PCDHB15, SEPTIN10, POLI, RSPRY1, DHX40,
GABPB1, TCTN1, PLK1, C2orf68, DDOST, HNRNPU, ATAD5, PTPN12, CDC45, HES3, SNX6, ARHGEF39, ATP11A, RPL7A, HNRNPA2B1, NUP188, PABPC1, GNG4, SLC1A5, CCAR1, ZNF281, DCAF7, HIC2, CCDC167, MEX3A,
PBX3, NDC1, QARS1, ZC3H14, CNN2, TET1, ALDH18A1, HSD11B2, SH3PXD2B, LDLRAD3, KDM5A, SRSF10, RFC5, SLC44A5, RFX3, ASCC3, TMEM169, AMMECR1L, DNAAF5, TJP3, FSIP2, UBXN4, PHF3, SRSF11, ABT1,
FEZF1, SHMT2, REEP4, MACROH2A2, DCLRE1B, FANCC, GAS2L3, NDC80, SMARCE1, LRRC8D, BCL9, DNMBP, SINHCAF, THBS3, EIF3E, RORA, TRAF4, ZNF608, ECT2, CDC23, SCUBE3, SUPT16H, RBBP4, POGZ, KNSTRN,
HYCC1, SLC25A24, ZBTB39, LMAN1, ZNF280C, KIF22, ZBED4, HFM1, C1orf226, DNAJC10, MBTD1, CARHSP1, LRR1, MEX3C, UBAP2L, BIRC5, UBE2L6, EML4, NUDCD1, PRIM2, SP8, UBXN2A, MTF2, C12orf75, NLRP4,
LUC7L3, RPL8, MYCBP, ACVR2A, RNASE3, SUPT20H, RAD54L, TRIM5, PPP1CC, SDK2, SNRNP40, MTBP

Gene list: GSE224096 3 V 0 COCAINE HUMAN
Study: GSE224096
